# Semi developed strains results quantitative, PMC6456315 (Table3)

Organism: Homo sapiens
Source: Enrichr library Table Mining of CRISPR Studies
Set type: hits from tables of published CRISPR screens

Genes (21):
AGTR1 CLDN5 CRH FEV GPR88 HTR1B KCNA4 NEUROD6 NPY2R NR2E1 OLIG1 PCP2 PITX3 S100B SLC6A4 SLITRK6 SOX3 SPRY1 TNNT1 UGT8 VXN

Study: PMC6456315
